Signature: BACTERIAL INFECTION
Species: Homo sapiens
Database: PTMsigDB
Category: sites that change under a treatment, curated by PhosphoSitePlus

Proteins with sites that go up (3):
- MAPK1 (mitogen-activated protein kinase 1): T185 up; Y187 up; PMID 16840786, 17114467, 19956644
- MAPK14 (mitogen-activated protein kinase 14): T180 up; Y182 up; PMID 17114467, 19956644, 20710027
- MAPK3 (mitogen-activated protein kinase 3): T202 up; Y204 up; PMID 16840786, 17114467, 19956644
